Perturbed factor: Irf8 (DataSet_11_063)
Species: Mus musculus
Database: KnockTF
Method: differential expression after knockdown or knockout of a transcription factor or cofactor; direction is not given

Most changed genes, in the source's order (500):
Hba-a1 Socs3 Fcnb Orm1 Marcks Itgb2l Mpo C1qb Il13ra1 C1qc St3gal6 Rsad2 Oasl2 Prtn3 Slc2a6 Prc1 Axl Ffar2 Emilin2 Cd177 Fcna Serpinb1a Top2a Mgst2 Clec4d
Ctsg Anxa3 Clec4n Olfml2b Ly6e Inhba Hbb-b1 Gpc1 Vnn3 Hvcn1 Olfm4 1700020L24Rik Cebpe Birc5 Cd274 Tgm2 Lgmn Ifit3 Cd68 Aqp9 Gm2a Fbxo10 Myadm Kif22 1810055G02Rik
Vcam1 Ifitm1 Apoe Fgl2 Gngt2 P2ry13 Lbp Clec4a1 Pbk Golim4 Arg2 Irf7 Cdca8 Pla2g7 Mcm5 Sdc3 Fxyd5 Itgb7 Slc25a33 Plk1 Igfbp4 Pld4 Ccl9 Junb Tmem51
Tnfaip2 Cdca3 Sfxn5 Slc15a3 Cdc20 Slc2a1 Fmnl2 Lhfpl2 Ncaph Rhou Bcl3 Kcnab2 Txnip Ckb Cdca2 Irf5 Cdca7 E130102H24Rik Tnni2 Tlr6 Aurka Atf3 Ltb4r1 Abhd5 Trpv2
Mrc1 Slc46a3 Gch1 Oasl1 Gfi1 Fbxo31 Srgn Zmpste24 Selplg Metrnl Kif2c Aoah Osgin1 Kif11 Fcho1 Igfbp6 Slc39a11 Depdc1b Ccnb1 Ddit3 Ly86 Bid Ttc7 Nkg7 Ttyh3
Csf3r Bcl2a1b Rasl11b Nupr1 Chac1 Cyp4f18 Cd69 Cdc25a Troap Cenpa Ulk1 Rnaseh2b Zbtb39 Rufy4 Pnpla2 Ccl4 Stk17b Apobec1 Plekhm3 Ltb Rasa3 Gpr84 Arfip1 Aurkb Foxq1
Asb2 Pif1 Icam1 Tnnt1 Igtp Tgfbi Cdk2 Cenpt Slfn1 Ilf2 Csf1 Slc11a1 C1qa Incenp Klhl6 Creg1 Thbs1 Lgals3bp Rrm1 Cebpb Med24 Tspan32 Lsm5 Smpdl3b Tst
Mvp Cldn1 Ctsc Fcgrt Rtp4 Spc25 Agps Acsl1 Trf Upp1 Csf1r C130050O18Rik Dbf4 Tyms-ps Cd86 Cbx7 Cytip Mpeg1 Rangap1 Cish Tbc1d15 Mapk13 Hgsnat Ms4a3 Nup210
Coxfa4l3 Arrdc4 Anxa1 Adss Sfxn1 Cdk2ap2 Vcl Stk40 Med16 Ppia Esco2 Ak2 Fyb1 Ankrd22 Nrp1 Reck P2ry6 Piwil2 Fen1 Fdps Kntc1 Oas2 Rpl3l Asprv1 Tmem184b
Blcap Rab3d Rras Trp53inp2 Ppp1r3b Gcnt1 Rnf26 Tlr13 Ccdc125 Adpgk Snrpd1 Bst1 Dnmt1 Slc40a1 Ano10 Rpa1 Lrrc25 Cldn15 Ccnd2 Iscu Apom Nqo2 Rfx2 S100a1 Mad2l1
Dck Cdkn3 Phlda1 Gpr137b-ps Paqr7 Gbp3 Zfp715 Ly6c1 Trex1 Zfp36l1 Tmed3 Wipi1 Map3k14 Sec14l1 Isg20 Slc6a12 Gpr160 Dennd3 Xpo6 Ltf Mogat2 Clec4a3 Zhx2 Ifitm6 Myl2
Nsmce1 Klf5 Ly96 Snrpd3 Bckdk Usp39 Atp2a3 Eno3 Cdc42ep2 Rara Dpagt1 Stfa1 Krt86 Tmem38a Plekho2 Slc36a3 Nt5e Ctnna1 Cd74 Scnn1a Ctsz Irf1 Ssrp1 Clec7a St8sia4
Rnase6 Prkacb Ndufa11 Hmox1 Ogt Syn1 Lmnb2 Fcgr3 Nlrp12 Prrg2 Stt3b Il18 Serpina3g Mefv Il10ra Fignl1 Sertad3 Tbx6 Soat2 Rabac1 Megf9 Chlsn Mmd S1pr4 Ppt1
Sbno2 Fhod1 Plxnb2 Mcee Clec4e Ncapd3 Ctdspl Ear2 Scarb2 Hsd11b1 Dpy30 Fndc3b Kif4 Tbca H2-Eb1 Sp140 Pgp Ccno H2-Ab1 Nuak2 Abhd4 Ptk2b Anp32e Nup205 Pold1
Pdxp 5031439G07Rik Ly6g5b Zc3h12d St3gal5 Actb Preb Il15 Dars1 Dok2 Acta2 Mns1 Asf1b Lpl Tnfaip3 Ugt1a10 Ethe1 Tgfb1 Adk Gde1 Trim26 Zswim6 Psap Tuba1b Eef2
Tsc22d3 Tmem205 Apbb1ip Gjb3 Blvrb Mettl9 Ngp Lsm10 Flot2 Plek Errfi1 Atp5mc3 Laptm4a Csnk1e Hmgb2 Trappc2l Atox1 Tbcb Ckap5 Sgk1 Usp5 Cyc1 Degs1 Sephs2 Aldh2
Agtrap Ets1 Foxm1 Cstf2 Klhdc2 Pgls Slco2b1 Tpd52 Ccdc86 Agpat4 Agpat2 Arhgef4 Smox Acot1 Csrp1 Arhgap18 Etfa Dstn Hmgcl Samhd1 P4hb Dgat1 Uhrf1 G6pdx Tspan2
Tmem63a Lmo4 Myd88 Cdk5r1 Btg1 Mphosph6 Ednra Anapc5 E230029C05Rik Manea Reep4 Trpm2 Pdk3 Arid5a Msn Aplp2 Pou2f2 G0s2 Tnfsf13b Dennd2a Sgms2 Tmem43 Tacstd2 B9d2 Cdca5
Usp18 Rtn4ip1 Tiam1 Mapre1 Ube2o Tas2r126 Rrm2 Itk Pdia3 Pip4k2a Ifi47 Atf4 Xpr1 Slc39a4 Smtn Nedd1 Itgam Zfp263 Rnf31 Chaf1b Gca Gyg1 Chaf1a Dusp16 Fntb
Prr7 Ell Bub1b Mrpl28 Ifngr1 H2-T23 Ceacam1 Tubb5 Emb Ear4 Ppil1 Arhgap24 Spic Cdt1 Itga5 Eif4e3 Ly6a Relb Bcor Ing4 Ergic1 Rab28 Oat Mta3 Arln
